Single-Step High-Dose Selection Scheme GSE137290 6
Homo sapiens, Enrichr library RNAseq Automatic GEO Signatures Human

Study: GSE137290
Set type: genes differentially expressed between conditions of a GEO RNA-seq study

Up-regulated or higher (250):
ABCC3, ABHD11, ABHD17C, ABR, ACE2, ADH1C, AGFG2, AHNAK, AHNAK2, AKAP12, AKAP13, AKAP9, AKR1B10, ALDH1A3, ALDH3A1, ALDH3A2, ANKS4B, ANTXR2, AP2B1, AQP3, ARAP1, ARHGAP27, ARHGEF28, ARHGEF5, ARMC9,
ARRB1, ARRDC4, ATF3, ATG9B, ATP2A3, BAIAP2L1, BAIAP3, BAZ2B, BBS2, BCAS1, BHLHE41, BIRC3, BPIFA2, C1orf116, C1QTNF1, C2orf72, CACNG4, CALB2, CALML4, CALU, CAMK2N1, CANT1, CCN2, CD24, CD68,
CD70, CEACAM5, CFDP1, CGNL1, CHD3, CHST15, CIB2, CLDN4, CLINT1, CLIP2, CLTRN, CLU, COPG2, COXFA4L3, CTNND1, CYB5B, CYP2S1, CYP3A5, DAPK1, DDIT4, DDX42, DENND11, DGAT2, DHRS2, DHRS3,
DHRS9, DLD, DUSP5, DYNC2I1, DZIP1L, EDAR, EEF1A1, EEF1G, EHF, EIF4B, ELF3, EMP1, EPB41L1, ERBB2, ESYT2, EVPL, EXOC4, F3, FAT1, FBLIM1, FGF3, FOSB, FTH1, GADD45A, GALNT11,
GATAD1, GCC1, GCNT3, GDA, GJB1, GJB4, GLOD4, GPRC5A, GPX2, GRAMD4, GRB7, GRHL3, GSTK1, HAS2, HEPH, HIPK2, IDH2, IGF2, IGFBP6, IHH, IL33R, IPO7, ITGB4, ITGB6, KDM7A,
KIAA0040, KIAA1549, KIF13B, KLK10, KLK6, KMT2E, KNOP1, KRT15, KRT19, LGALS3, LHFPL2, LHX1, LMTK2, MAP3K14, MARCHF3, MBOAT1, MINK1, MKRN1, MLLT6, MMP24OS, MMP28, MMP7, MRE11, MRPL10, MRPS33,
MTERF1, MUC13, MUC20, MUC5AC, MYADM, MYO15B, MYO18A, MYO1A, MYO1C, MYRF, NBR1, NCOR1, NDRG1, NES, NPEPPS, NQO1, PEX1, PIGQ, PIK3AP1, PLAAT3, PLAU, PLD2, PLEC, PLEK2, PLK2,
POLD4, POMZP3, PPL, PPP1R15A, PRKCA, PROCR, PRPF8, PRSS12, PSAPL1, PTGS2, PTPRN2, RALB, RBL2, RBM28, REG4, REPIN1, RFC2, RFFL, RGS2, RNASE4, RND1, RNF213, RP11-467J12.4, RPL23, RPL26,
RPL27A, S100A4, S100A6, SDCBP2, SEC14L1, SERPINB5, SERPINE1, SH3KBP1, SLC12A2, SLC16A5, SMIM3, SMURF1, SND1, SPAG9, SPRR1A, SPRR1B, SRI, SRSF7, ST3GAL2, STARD10, STAT5B, STK39, SYT7, SYTL2, TCAF1,
TEP1, TFF1, TINAGL1, TLCD3A, TMCC3, TMPRSS13, TNPO3, TOM1L2, TPPP, TRIM31, TRRAP, TSC22D3, TXNIP, UBC, UBE2H, UGT8, UNC13D, VAT1, VIL1, VPS25, WSB1, ZNF185, ZNF277, ZNF746, ZNF800

Down-regulated or lower (250):
ACOX2, ACTB, ACTN1, ADAM23, ADIPOR2, ALAS1, ALG3, AP2M1, ARHGEF3, ASPH, ATF5, ATG3, ATP1B1, ATP2B1, B3GALNT1, BEX3, BHLHE40, BMP4, CARM1, CCDC50, CCDC88A, CCPG1, CCT2, CD47, CDC25A,
CDK4, CDV3, CEBPG, CELF2, CFI, CGGBP1, CHORDC1, CISH, CLDN2, CLIC4, CLK1, CNBP, CNOT10, COL12A1, COL18A1, COLGALT1, COLGALT2, CP, CREB5, CTH, CTNNB1, CTSC, CYP2B6, CYP2C18, DAG1,
DHCR24, DHX30, DNAJB11, DNAJB9, DNAJC12, DSC2, DTX3L, DUSP16, DUSP4, DUSP6, DUSP7, DYNC1I1, DYNC1LI1, ECE1, ECT2, EIF4EBP1, ESYT1, ETV1, ETV5, EXT1, FADS2, FBN2, FNDC3B, FSCN1, GALNT4,
GARS1, GATM, GFPT1, GLB1, GNAI2, GOT1, GPC3, GPC4, GRB10, HABP2, HERPUD1, HIGD1A, HMGCS1, HMGCS2, HSPA1A, HSPA8, HSPA9, HSPH1, HTRA1, HYOU1, IDH1, IFITM3, IFT57, IGFBP2, ING3,
IP6K1, IP6K2, IRF9, ITGB8, JADE2, JUN, KCNH3, KEAP1, KHDC4, KITLG, KPNA4, LAMB1, LAMP3, LARP4, LDLR, LEMD3, LGALS3BP, LMO4, LONP1, LONRF2, LTBP1, LYZ, MANF, MAP4, MAPKAPK3,
MARS1, MBNL1, MDFIC, MET, MKX, MTHFD2, MYC, NAA50, NEBL, NIBAN1, NNMT, NOP2, NRP1, NT5DC2, NT5E, NUP210, OSMR, OXCT1, PAK1, PALLD, PBRM1, PCBP2, PCSK9, PFN2, PGM2L1,
PHGDH, PLOD2, PODXL2, PPARG, PPP4R2, PRPF38B, PSAT1, PSMD2, PSMD6, PSPH, PTMS, PTPRG, PTPRM, QRICH1, QSOX1, RAB21, RBM25, RCAN1, REPS2, RERG, RFT1, RHOA, ROBO1, RP11-574E24.3, RPL15,
RPL29, RPL32, RPN1, RPSA, RRP9, RUNX1, RUVBL1, SAMD4A, SARS1, SATB1, SCARB1, SEC61A1, SEC62, SELENOP, SERP1, SERPINA1, SHISA5, SHMT2, SIK3, SIPA1L2, SLC1A4, SLC1A5, SLC38A1, SLC38A4, SLC6A6,
SLC6A8, SLC6A9, SLC7A2, SLC7A5, SLFN11, SOX2, SPATS2, SPTSSB, SRPRB, SSR3, ST6GAL1, ST7, STAG1, STK38L, STT3B, SUCNR1, SUMF1, TADA3, TAP2, TCEA1, TES, TGIF1, THBS1, TKT, TMA7,
TMEM39A, TMEM43, TNFRSF21, TRIB3, TSC22D1, TSEN15, TSHZ2, TSPAN13, TWF2, UBE2E1, UBP1, UPK1B, UQCRC1, VGLL4, VKORC1L1, WARS1, WDR82, WWC3, WWTR1, XPOT, XXYLT1, YARS1, ZBED3, ZMIZ2, ZNF639
